Set: CPC008 A375 6H-BRD-K74777906-10.0
Species: Homo sapiens
Database: Enrichr library LINCS L1000 Chem Pert
Set type: genes differentially expressed after treatment with a drug or compound
Resource: https://clue.io/

Up-regulated or higher (12):
- ANGPT2 (angiopoietin 2)
- BABAM2 (BRISC and BRCA1 A complex member 2)
- CACNB1 (calcium voltage-gated channel auxiliary subunit beta 1)
- CASP6 (caspase 6)
- CD7 (CD7 molecule)
- CDK17 (cyclin dependent kinase 17)
- CDV3 (CDV3 homolog)
- CREB1 (cAMP responsive element binding protein 1)
- GPATCH8 (G-patch domain containing 8)
- ILK (integrin linked kinase)
- PLEKHM1 (pleckstrin homology and RUN domain containing M1)
- SOX11 (SRY-box transcription factor 11)

Down-regulated or lower (28):
MCTP1, TOR1A, NR3C1, ADCY9, EHD2, ITSN2, FRMPD1, HUS1, COLGALT2, C1QB, GATA1, CLCNKB, ADGRG1, GAPDH, APC2, NR0B2, ATP2A3, PSMA2, TBC1D1, ATP6V0A1, ATP6V0E1, TAX1BP1, PPP1CC, KLHL26, ALDH3B1,
KLHL35, CASQ2, ACRV1
